Organism: Homo sapiens
Source: Enrichr library LINCS L1000 Chem Pert
Set type: genes differentially expressed after treatment with a drug or compound
Resource: https://clue.io/

Up-regulated or higher (57):
AAGAB, ADK, ANKRD12, ATP2A3, BAIAP2, BNIP3, BRD3OS, CFAP68, CTTN, DTNA, DYNC1LI1, EXT1, FBXO21, FBXO9, FOXC2, GPATCH8, HAVCR1, HTR5A, IDUA, IL17RC, IL6ST, ITGA2B, KAZN, KLF9, KLHL9,
KNG1, KRT4, LILRB3, LMX1B, LOC100507009, MAN2B1, MAP2K2, MEIS3P1, MLEC, MLN, MVB12B, NBR1, NCR3, NENF, NOX4, PCNA, PPIC, PRPF4, PRPSAP2, SCYL3, SIGLEC8, SPICE1, SYNRG, TAF5, TALDO1,
TANC2, TBC1D1, TCF20, TJAP1, TP53BP1, UBR7, ZNF362

Down-regulated or lower (47):
- YJU2 (YJU2 splicing factor homolog)
- BBX (BBX high mobility group box domain containing)
- AMZ2 (archaelysin family metallopeptidase 2)
- ELK4 (ETS transcription factor ELK4)
- AMPH (amphiphysin)
- AP3D1 (adaptor related protein complex 3 subunit delta 1)
- ARHGAP25 (Rho GTPase activating protein 25)
- CDC42BPA (CDC42 binding protein kinase alpha)
- TARBP1 (tRNA guanosine 2 -O-methyltransferase TARBP1)
- CPNE6 (copine 6)
- HCG4 (HLA complex group 4)
- CACNA1I (calcium voltage-gated channel subunit alpha1 I)
- BCR (BCR activator of RhoGEF and GTPase)
- ARAP2 (ArfGAP with RhoGAP domain, ankyrin repeat and PH domain 2)
- FGA (fibrinogen alpha chain)
- TBXA2R (thromboxane A2 receptor)
- PSMC6 (proteasome 26S subunit, ATPase 6)
- TIMM17B (translocase of inner mitochondrial membrane 17B)
- TPI1 (triosephosphate isomerase 1)
- CIRSR (corepressor of RBPJ and splicing regulator)
- AKT3 (AKT serine/threonine kinase 3)
- APOC4 (apolipoprotein C4)
- RAB27A (RAB27A, member RAS oncogene family)
- AVEN (apoptosis and caspase activation inhibitor)
- DCAF13 (DDB1 and CUL4 associated factor 13)
- CPLANE1 (ciliogenesis and planar polarity effector complex subunit 1)
- ESRRA (estrogen related receptor alpha)
- CYP2A6 (cytochrome P450 family 2 subfamily A member 6)
- AP3S2 (adaptor related protein complex 3 subunit sigma 2)
- DSP (desmoplakin)
- ABCC3 (ATP binding cassette subfamily C member 3)
- DHRS2 (dehydrogenase/reductase 2)
- ALDH4A1 (aldehyde dehydrogenase 4 family member A1)
- ADCY2 (adenylate cyclase 2)
- CD7 (CD7 molecule)
- ASGR2 (asialoglycoprotein receptor 2)
- BRCA2 (BRCA2 DNA repair associated)
- CD53 (CD53 molecule)
- CHD3 (chromodomain helicase DNA binding protein 3)
- AKR1C1 (aldo-keto reductase family 1 member C1)
- CD55 (CD55 molecule (Cromer blood group))
- CDH2 (cadherin 2)
- ATXN7L1 (ataxin 7 like 1)
- PVRIG (PVR related immunoglobulin domain containing)
- DSCR4 (Down syndrome critical region 4)
- ASMT (acetylserotonin O-methyltransferase)
- SLC25A16 (solute carrier family 25 member 16)

Gene set: CPC017 ASC 24H-l-733,060 hydrochloride-10.0
